# BRD-A25337146_-666_A549_24.0_h_10.0_um

Organism: Homo sapiens
Source: Harmonizome dataset LINCS L1000 CMAP Signatures of Differentially Expressed Genes for Small Molecules
Set type: small molecule perturbation
Association: gene-small molecule associations by differential expression of gene following small molecule perturbation
Measurement: gene expression by L1000 assay

Increased expression (75):
1060P11.3 ADCY9 ANGPTL2 APOA1 ASPN ATP11B AZGP1 BCAM BCHE BMP4 CAMK2N1 CCN2 CCND2 CD74 CDK14 CEP57 CES1 CFB COL10A1 COL11A1 COMP CPE CTSK DIPK1A EFHD1
ERBB4 FHL1 FHOD3 FILIP1L FNDC3B GAGE3 GAS6 GLUL HDAC9 HLA-B HMGN4 HSD17B6 HSPB3 IGFBP5 IGFBP7 IPO13 IQGAP1 JUP KLHDC3 KRT19 MKNK1 MMP9 MXRA5 NPRL2 OBSL1
PAM PBX3 PDLIM3 PIK3CA PLXNB2 PRKCI PTGIS RFNG RGS16 S100A8 SCNN1A SELENOP SERPINF1 STON1 SULF1 SYNE3 TF THBS2 TRIM2 VAMP8 VGLL1 VTCN1 WT1 ZFPM2 ZNF91

Decreased expression (87):
ACLY AHNAK2 AKAP7 ALDH1A1 ALDOA AMD1 ANK3 ANXA5 ARL4A BEX1 BTBD3 CA12 CAPNS1 CCDC86 CDH2 CDKN1C CLU COX6B1 CPS1 CRIP1 CXCL12 CXCL14 CXCL5 DDX10 DDX17
DEFB1 EBP ECI2 ENO1 FABP5 FOLR1 FOSL1 GAL GPI GSTP1 ID2 IDH3A IMPA2 ITM2A JPT1 KLF4 KRT10 LPAR1 LSM3 MALL MEOX2 MET MSX1 NETO2 OXA1L
PDLIM4 PDZD8 PEBP1 PEPD PFKP PHB1 PHGDH PLAGL1 PLBD1 PLK1 POLR2I PPIF PSENEN PSMD8 PSPH PTP4A2 QDPR RBM42 RGS2 RPL36 RPL39L SECISBP2L SERPINE2 SLC7A11 SLIRP
SORD SPRY2 SRM TBCB TESC TMEM147 TNFAIP2 TXNL4A UBE2S UBR4 UCHL1 ZNF146
